Silenced gene: SYNGR1
Species: Homo sapiens
Database: CM4AI KOLF21J CRISPRi Gene Perturbation Atlas, Harmonizome

Up-regulated genes (222):
EZHIP PHF20L1 SLC4A7 LOC124906892 TWIST1 CER1 FAM229A PDIA2 PHYHIP RNF128 GALNT13 ACOT1 EGF SIGLEC16 MRO MOGAT1 TULP4 LMNTD1 C1orf35 KIF1A AKR1C8 GPR50 DNAAF1 P2RY6 GP5
SLC11A2 ABCB11 CLCNKB ZNF98 ABCC12 ANGPTL8 FCRLA HCRTR2 SMIM10L2A RAG1 XAF1 ASF1B DDN IDH3B ANKK1 SRPRA C5AR2 MYADML2 EXD3 CLEC19A BMP5 NACA2 OR2A1 SBK3 CYP4Z1
TXNDC2 OR8A1 APOBEC3G SLC6A12 MRPS17 H2AC1 GPR149 PIK3R6 OR13A1 VAT1L RBBP6 INSRR KRT222 MS4A14 PRB1 FGF7 SLC39A1 AP4B1 RPA4 PSG8 P2RX1 HP GSTT2B FHIP2A NXF2B
SDSL TTLL8 LRRC75A GARIN6 FBXO17 CSAG3 SMIM32 ASTL ADRB1 SLC6A2 RRAGD VAPB TKTL1 FBXL8 OR14A2 PCDHGB4 TMPRSS13 SPP2 SLITRK2 JOSD2 PINLYP FAM180A EVPLL SRMS ENPP4
ERI3 NR1H4 CWH43 INHBB TAT H3C14 OPTC LIPH ALB ABCA8 CYP2D6 ERAP2 ZNF263 KCTD19 HIGD1C KCNA5 EXOC6B PKP1 CELA2A GRINA SIX6 USP33 CCDC87 LDAH LRRN4CL
TAS2R31 ERVW-1 TGM3 ZNF831 LIPJ RALGAPA2 TMEM50B ZNG1F NWD2 NLRC5 ATP2B3 CLEC2A KXD1 GPD1 SLC2A5 UNC13C GJB3 PGA5 BHLHA9 LRRC42 AGER SLC38A3 ALDH3B2 ADAM29 PDZD9
CDH22 STEAP1B NGEF PTPRS RAX LY6G5C PAX8 AGTR1 CYTH4 PSEN1 AANAT ASB16 DCAF6 POSTN MPP4 HPX HCRTR1 SERPIND1 TSPO2 OR8D4 SPAG8 ACKR1 SP8 DUSP9 ABCA13
C19orf67 TPSD1 DRD1 ITGA8 MYO7B LOC122455340 RSPH4A AHSG TNFRSF11B LPO C10orf53 TDRD9 TATDN2 INTS3 CABP5 MEIS1 CCDC192 ATP2B2 F2RL2 CUL2 REXO1 WRAP53 GPRC5B VCX3A ZNF132
SLC22A11 CERCAM CORO6 SLC36A3 ADAMTSL5 IL3 CDRT15 C8orf48 CD22 GPX4 TMEM35B RASL10A XPNPEP3 EIF2S3B DLL4 GPT DXO NUP62 SMARCD1 DLGAP4 NPLOC4 RECK
